Organism: Homo sapiens
Source: Harmonizome dataset LINCS L1000 CMAP Chemical Perturbation Consensus Signatures
Set type: small molecule perturbation
Association: gene-small molecule associations by differential expression of gene following small molecule perturbation
Measurement: gene expression by L1000 assay

Increased expression (1):
NFATC3

Gene list: DAC-009
